# UXS1

Organism: Homo sapiens
Source: CM4AI KOLF21J CRISPRi Gene Perturbation Atlas, Harmonizome

Up-regulated genes (226):
PRR35, P2RY8, NOTCH2NLB, SYPL2, SCNN1B, COX6A2, SELENOI, RBM18, PLCL2, SRARP, CLDN34, H2BC3, FAM240A, PPP4C, ZBTB8B, MAGEC3, SQOR, LEUTX, EDN3, PIGZ, TMEM191B, AGPAT2, SRSF3, CLEC3A, CLEC20A,
MAGIX, LRIG2, LY86, SMIM41, RGR, NR0B1, CEACAM16, MSRB1, CTC1, MT3, IP6K3, TSSK1B, CASQ1, AIPL1, IL5, KCNA1, SLC10A5, PPP2CB, LRRC37A, SDR9C7, PADI6, ZBED6, IL36G, IL37, TSEN54,
SELENOF, OR51M1, CLDN16, WSB1, ARMH2, SPTBN1, APOBEC4, TMEM275, LY6H, HRCT1, ORMDL3, ATP13A4, GBP4, CIMIP4, APOL5, MBTD1, PAX2, CARD6, C9, ADORA3, GH2, KCNC3, GIPC3, S100A3, IRX4,
PLEKHF2, ZBTB17, CCNQ, IGFL3, MC5R, RSU1, SLC25A37, C8B, RAC3, OR56A4, CRYAA, VCX3A, SPI1, GATA6, TACC1, SLC9A3, SMIM36, LRRC72, SFXN2, RD3, PQBP1, RASA4, RDH8, SPOUT1, CPSF4L,
LGALS2, C18orf63, MEIS1, ERLN, CHAD, APBA3, MGAM2, GSTT4, SOX1, NDRG1, IGLON5, SMCHD1, TBC1D3B, SKOR1, ROCK1, HSD17B13, IL1B, SRSF7, MYBPC3, IGIP, MLC1, PSMA8, SIM2, VSTM2A, CBLIF,
SST, NOP14, ABCA10, KCNA6, PTPN7, PAPOLB, RNF216, NEUROD4, VXN, ZNF503, NEUROD1, HPR, BIRC3, FCGR2B, TG, SERTM2, PHACTR3, RSAD2, BMP3, CATIP, TTBK1, MILR1, CX3CR1, DEFB134, ASZ1,
ACP4, TGM4, TARP, GATA5, SPSB1, MAP1LC3C, TCP11X2, GRIA2, YPEL5, BBS4, KCNJ1, TRIL, METTL4, MOV10L1, CYP2A6, MIP, TERB2, SBSN, SCTR, H1-6, ADCY4, H3C14, CAV1, AJM1, ARL17B,
CST1, TDO2, SIX2, EPX, APCDD1L, LRTM3, UPK3B, OR51A7, EDAR, SEC61A1, SLC6A3, PKN1, IL22RA1, FRAT1, ZNF157, FGF3, PGR, SLC17A8, LOC112694756, SLC36A3, C2orf78, SULT1E1, C11orf91, TEKTL1, INO80,
CD80, POTEJ, HS3ST2, MS4A1, SERINC4, ETV3L, PCDHGC5, BCS1L, CMTM5, MESP1, IQCF3, GARIN6, TIGIT, NSMCE4A, MTCL3, RTN4RL1, LMX1A, OCM, ZNF254, HSF4, TEX46, RRAD, TFF2, ADAMTS10, ARMC12,
AQP6
